Organism: Mus musculus
Source: Enrichr library HDSigDB Mouse 2021
Set type: gene signatures collected for Huntington's disease research
Resource: https://www.hdinhd.org/

Genes (721):
Aars2, Abca2, Abca7, Abcb8, Abcd4, Abcg4, Abhd14b, Abl1, Acadm, Acads, Acadvl, Acot1, Acot7, Acp6, Actl6b, Acy3, Adam15, Adamts10, Adamts2, Adamts20, Adamtsl4, Adck5, Adgrg2, Adgrl2, Afmid,
Agap1, Aif1, Aim2, Aire, Akap8l, Akt1, Aldh3a2, Aloxe3, Anapc2, Anapc5, Ankrd24, Ankrd27, Anln, Antkmt, Anxa5, Anxa9, Ap3b2, Apbb1ip, Apeh, Apod, Arhgap23, Arhgap24, Arhgdia, Arhgdig, Arhgef1,
Arhgef10, Arl10, Arl5c, Arnt, Arrdc1, Arsa, Arsb, Ascc2, Ash2l, Asl, Atad2b, Atat1, Atg16l2, Atg2a, Atg9b, Atp10d, Atp11a, Atp13a1, Atxn2l, B3gat1, Bean1, Begain, Bhlhe22, Bicra, Bin2,
Bloc1s3, Bnip2, Brca1, Brf1, C1qa, C1qc, Calcoco1, Camsap3, Capn3, Card19, Carhsp1, Carmil3, Carns1, Cars2, Caskin2, Catsper3, Cbx4, Cbx7, Cc2d1a, Ccdc13, Ccdc22, Ccdc71, Ccnl2, Cd37, Cd82,
Cdc42bpb, Cdc42ep1, Cdh2, Cdh20, Cdk10, Celf4, Celsr3, Cenpb, Cenpt, Cep131, Cep250, Cerox1, Cfap410, Cgn, Cgref1, Chd3, Chd5, Chdh, Chuk, Cilk1, Clasrp, Clcn7, Cldn14, Clec5a, Clic5,
Cmtm3, Cnnm3, Cnot10, Cntn2, Cntn6, Cobll1, Col11a1, Col12a1, Col16a1, Col28a1, Col2a1, Col4a2, Col5a3, Col6a2, Colgalt1, Commd7, Coq6, Coro1b, Coro7, Cpox, Cpt1c, Cracd, Crebzf, Crtc1, Crybb1,
Csf1r, Csf2ra, Ctnna1, Ctsf, Ctss, Ctxn2, Cuedc1, Cul7, Cx3cr1, Cyp27a1, Cyth1, Cyth4, Czib, Dancr, Dclk2, Ddc, Ddx39b, Ddx5, Dennd1a, Dennd6b, Dgat1, Dgka, Dhrs1, Dhx57, Dip2a,
Dixdc1, Dlg5, Dmap1, Dmgdh, Dmrt2, Dmwd, Dock6, Dock9, Dpyd, Dpysl4, Dsel, Dtwd2, Dtx3, Dus2, Dus3l, Dusp15, Dvl1, Dync1i2, Dzip1, E2f2, Ebf4, Ebpl, Ece2, Ech1, Echdc2,
Eda2r, Eef2, Eefsec, Efcab5, Ehmt2, Elavl3, Emc9, Emid1, Emilin2, Eml1, Enkur, Enpp6, Ergic3, Eri2, Evi2a, Evi5l, Ewsr1, Exd2, Exoc7, Exosc10, Faah, Fah, Fahd2a, Fam124a, Fam193b,
Fam219b, Fam234a, Fam3a, Fancc, Fancg, Fbf1, Fbl, Fbxl6, Fbxo22, Fbxo41, Fcgrt, Fez2, Fgf1, Fgf10, Fhl1, Fibp, Firre, Fkbp14, Fkbp15, Flii, Flot1, Flot2, Fmo1, Folh1, Foxo4,
Frmd4b, Fsd1, Fus, Fuz, Fyco1, G6pc3, Galnt11, Galnt4, Galnt6, Galt, Gas5, Gcdh, Gdf10, Gemin7, Gga1, Gjb1, Gjc2, Gmppa, Gna15, Gnai2, Gng10, Gng11, Gng12, Gng8, Golga1,
Gpaa1, Gpc5, Gpd2, Gpr137, Gprasp2, Grb14, Grk4, Grk6, Grn, Gstm4, Gstt1, Gtf2i, Gtf3c1, Gtf3c2, Gtf3c5, Guf1, Guk1, H2aj, Hadha, Haghl, Hars2, Hcls1, Hcn3, Hexb, Hhip,
Hip1r, Hk1, Hnrnpm, Hnrnpul1, Hook2, Hpgd, Hsf1, Htra2, Htra3, Iah1, Il12rb1, Il17rb, Il7r, Inava, Ing4, Ints1, Ints4, Ip6k1, Irf7, Itga8, Itgam, Itgb4, Izumo4, Kcp, Keap1,
Kif1a, Kiss1r, Klc4, Klhl17, Klhl4, Klhl5, Kndc1, Kptn, Krabd3, L1cam, L3mbtl3, Lad1, Laptm5, Lcp1, Lefty2, Leng8, Letm2, Lgals8, Limk2, Lipe, Lipt2, Lonp1, Lpcat2, Lrrc42, Lrrc45,
Lrrc57, Lrrn1, Lrwd1, Ltbp4, Luc7l, Macrod1, Maf1, Mag, Man1b1, Man2c1, Map3k4, Map4k1, Map4k2, Map4k4, Mapk3, Mapk8ip2, Marchf2, Marchf8, Marcks, Mast1, Matk, Med12, Med13l, Med16, Med24,
Megf8, Mettl26, Mfn1, Mgat1, Mib2, Mief2, Mif4gd, Miga2, Mindy1, Mlst8, Morn4, Mov10, Mpnd, Mrgpre, Mrps10, Msantd2, Msrb2, Msto1, Mta3, Mtcp1, Mturn, Mus81, Myd88, Myl6b, N4bp2l1,
Nacad, Nagk, Ncam1, Nde1, Ndst3, Nemp2, Nenf, Neo1, Neu4, Neurl4, Nfe2l3, Nfya, Nhej1, Nipal3, Nisch, Nkap, Nmbr, Nod1, Nop14, Notum, Npr2, Nr1h2, Nrbp2, Nrl, Nt5c,
Nthl1, Ntsr1, Nudt13, Nudt17, Numa1, Nup93, Nyap1, Ocel1, Olig1, Olig2, Onecut2, Osbpl5, Otud7b, P2rx7, P2ry13, P4ha3, Pabpn1, Pacs2, Pafah1b3, Pald1, Palm, Pank4, Panx2, Papss1, Parp12,
Parp4, Paxip1, Pcbp4, Pccb, Pcdh10, Pcdh11x, Pcdh17, Pcdh8, Pcdhga9, Pced1a, Pck2, Pcyt1b, Pde3b, Pdpn, Pdzd7, Pdzrn4, Pex6, Pfas, Pfpl, Phc1, Phf1, Phf21a, Pigo, Pik3cd, Pitpnm1,
Pkd1l3, Pkd2, Pkn1, Pkn3, Pld1, Pld2, Pld4, Plekhb1, Plekhg1, Plekhm2, Plpp2, Plppr3, Plscr3, Plxna3, Plxnb3, Pnma3, Pnpla6, Pofut1, Polr2a, Polr2m, Polr3a, Pomt1, Pon2, Ppox, Ppp1r14a,
Ppp2r3a, Prdm8, Prkcq, Prkn, Prpf40b, Prrc2a, Prrg1, Psat1, Psmd3, Ptpa, Ptpdc1, Pts, Pxn, Qsox1, Rab24, Rab9b, Racgap1, Rack1, Radil, Rag1, Rasal1, Rbl2, Rbm28, Rbm5, Rdm1,
Rdx, Rexo1, Rfx1, Rgl2, Rgs13, Rgsl1, Rhbdd3, Ric8a, Rimklb, Rnase4, Rnf112, Rnf123, Rnf135, Rnf151, Rnf215, Rnf43, Rngtt, Rnpep, Rpl31, Rpl37rt, Rpl39, Rpl8, Rplp2-ps1, Rprm, Rps15,
Rps20, Rps26, Rps5, Rps6kb2, Rpusd3, Rsrp1, Rsu1, Rtn2, Rufy1, S100a13, S100b, Safb2, Samd14, Samhd1, Samm50, Sap30l, Sat2, Sbf2, Scap, Scaper, Scart1, Scml4, Scn3b, Scrib, Sctr,
Sdccag8, Sec61a2, Selenon, Selplg, Sema6c, Sfmbt2, Sfrp1, Sgcb, Sgk2, Sharpin, Shroom1, Sirt2, Sirt7, Skap2, Slc13a1, Slc17a5, Slc18b1, Slc25a27, Slc26a11, Slc27a1, Slc2a5, Slc34a3, Slc44a2, Slc45a3, Slc4a3,
Slc6a15, Slc75a1, Slit1, Slitrk5, Slitrk6, Smarca1, Smc2, Smim10l2a, Snapin, Snd1, Snrnp70, Snx11, Snx15, Snx22, Snx32, Spata32, Spg7, Spire2, Spr, Srebf1, Srgap2, Srrt, Srsf11, Srsf5, Srsf6,
Ssr4, Sstr1, St6galnac6, Stat1, Stat6, Stk16, Stk38, Stx16, Sugp1, Sugp2, Sync, Tacc2, Taf15, Tatdn3, Tbc1d9b, Tbkbp1, Tcea2, Tcf12, Tctn3, Tedc1, Tektl1, Telo2, Tex52, Tfap2d, Tfr2,
Tgfb2, Tia1, Tjp2, Tln1, Tmc3, Tmc6, Tmcc2, Tmcc3, Tmed1, Tmem119, Tmem131l, Tmem144, Tmem150a, Tmem177, Tmem200c, Tmem278, Tmem80, Tmprss5, Tmtc2, Tnip2, Tnni1, Tns3, Tomm40l, Tonsl, Trappc14,
Trem2, Trmu, Trpc2, Tsc2, Tubd1, Txnrd2, Tyk2, Uba7, Uckl1, Uimc1, Unc93b1, Uros, Usp11, Usp30, Usp48, Vars2, Vav3, Vill, Vim, Vmac, Vps35l, Vps8, Vwa5b2, Wdr13, Wdr59,
Wdr83, Wdsub1, Wiz, Wnt3, Wrnip1, Wsb1, Wt1, Xaf1, Ypel1, Zc3h7b, Zcchc12, Zcchc24, Zcchc7, Zdhhc1, Zdhhc14, Zer1, Zfas1, Zfp57, Zfr2, Zgpat, Zmynd11

Gene set: Genes Up-Regulated In CAG Length-Dependent Genes In 6 Mon Mouse Cortex PMID26900923
Study: PMID:26900923
